Gene set: CPC012 NPC 24H-BRD-K32896438-10.0
Species: Homo sapiens
Database: Enrichr library LINCS L1000 Chem Pert
Set type: genes differentially expressed after treatment with a drug or compound
Resource: https://clue.io/

Up-regulated or higher (123):
CLCNKB, RPL31, ERLIN1, PODXL, PTMA, SLC3A2, MEIS3P1, TMEM97, NRG1, SLC29A1, ASRGL1, DVL1, ACOT9, AURKA, MATR3, CDHR1, JPT2, UBE3B, HDGFL3, FABP5, HSP90B1, DUSP10, SH3BP5, NABP1, IGHM,
COL4A3, NCR3, MAP2K2, PRX, SLC38A7, GAPVD1, STXBP2, KNOP1, NHLRC2, CREM, CDADC1, MPC2, RHOV, NBR1, MELK, HSPH1, CDK10, APBB2, CFH, POLG2, AOX1, TCP10L3, EIF6, TRPM3, GYS1,
NREP, H3C11, NPM1, CALM3, PHGDH, CCL25, APOOL, ADCYAP1, HOMER2, BIRC5, POLR3F, EEF1E1, MTMR7, HAVCR1, RRP8, REG1CP, RAB11FIP2, ERC2, CYP26B1, TMEM161A, GHITM, SRPK3, FAM131B, TIPARP, FNBP1,
SLC30A10, HS6ST1, SSTR3, CHRM3, SRGN, CTF1, BBIP1, ZNF586, DGCR11, ATG4B, DPY19L2P2, FOXC2, ITPR1, IL6ST, RFX1, ATRAID, SRC, ECEL1, PLSCR2, PTK2B, VGLL4, DICER1, KLHL21, ABO, ADAP2,
C5, DTNA, PLXNA1, SPINK2, RER1, KIF5C, PLXDC1, SMC1A, ART3, PSME2, DDIT4, SQLE, CYLD, SOD2, ETF1, SLC22A1, FAM107A, GTPBP1, UBQLN2, HCG4B, AQP1, DPM2, CPNE6

Down-regulated or lower (135):
ABCE1, ACTR5, ADCK2, AKT1, ALAS1, ALOX5AP, ANKRD13C-DT, APOC4, APOE, APPBP2, ARL1, ARPP19, ARTN, ASGR2, ASPH, ATP5F1D, ATP6V1D, ATP6V1G1, BCL6, BHLHE40, BLCAP, BRINP3, C1orf21, CA12, CA4,
CACNA1I, CACNA1S, CALM1, CALR, CAPN6, CASP3, CASP7, CCL8, CCNC, CCT3, CD164, CDC42BPA, CDKL3, CDKN2D, CENPN, CHD3, CHML, CHRNG, CLEC5A, CLSTN1, CLTCL1, CNPY2, COIL, COPB2, COQ9,
CPSF7, CRYBB1, CTAG2, CTNNA1, CYFIP2, CYP1A1, DAG1, DBP, DCAF11, DEGS1, DGCR6L, DGKA, DHRS2, DLEC1, DNAJB1, DNM1, DPT, DSP, DUSP3, EFNA4, EIF5B, ELF4, ELK4, EPOR, EPS8,
ERBB2, EXT2, FAM222B, FOLH1, FRMPD4, GABRG2, GFPT1, GK, GNAI3, GNAS, GRB14, H2BC12, HBS1L, HFE, HMBS, HMGN5, HNRNPL, HS2ST1, HSPG2, HTR3A, IDH3A, IGF1R, IGFBP1, IKBKE, ITGB3,
KCNJ16, KIF18B, KIFBP, LSR, MSH6, MYCBP2, NAV2, NOP14-AS1, NPBWR2, NR2F6, NTRK2, NUP188, P2RY14, P2RY2, PMP22, PMPCA, PNKP, PNLIPRP2, PTK2, PUF60, QKI, RAB27A, RADX, RAI14, RARB,
RBCK1, SCAND1, SENP6, ST3GAL6, STAMBP, TGFBR2, TIMM17B, TJP1, WDR83OS, ZNF148
